SMCO4
Homo sapiens, CM4AI KOLF21J CRISPRi Gene Perturbation Atlas, Harmonizome

Up-regulated genes (295):
TLDC2, SH3RF2, CIST1, LINGO2, PNISR, NGB, PEX10, KCNK17, DUSP10, PRKCSH, HAP1, GPR26, FOXN4, CELA2A, PKD1L1, CDC20B, CFAP276, CIMIP2A, SUPT16H, POMK, LHX2, TTC24, CEBPA, PTGER1, TMSB4X,
GDPD5, ERAP2, ZDHHC7, CFP, ALLC, PLPPR4, C10orf90, XKR3, CATSPERQ, SEPHS1, ELMOD3, DMKN, CFD, KLK13, ETFBKMT, IDI2, THPO, PTPN7, GTSF1, BAZ2B, RHCE, S100A11, KLHDC8A, NDUFAF6, DRC8,
TPH1, POFUT3, CCDC17, MEGF10, NELL1, SCRT2, LMX1A, OTP, ECE2, ZNF263, PKM, SIM2, NME1, PCDHB4, KIF12, CSF1, RAG2, UGT2B7, DCDC2B, PRCP, PTGS2, MDGA1, DNAH2, SLC67A1, IMMP1L,
CCDC14, XRCC5, SMPDL3A, TRIM7, SHISA3, UGT2B4, OR6B1, TMCO2, CYP2D6, IL19, SERPINA5, CDX1, ATOH1, DPF3, NXPE1, ZNF823, TBXA2R, RORB, PPP1R21, LOC124904542, S100A14, CAMK4, EMD, CXCL1, IPCEF1,
LRRC32, PCDHA7, GJB3, TM4SF1, OAZ3, RNASE6, SUSD4, OR2J1, CYP3A7, RPL4, VWA3A, LSM8, ESPNL, NIPAL4, KCNC2, ANKRD63, TEX19, NLRP3, COL6A5, ARSD, CHD5, PRRT1, MOGAT3, MEAK7, PCDHGA11,
ZBTB12, VASN, SPI1, ABCB4, PGGT1B, PRICKLE4, APOL4, FAM86B2, TIE1, GDF9, FAM167A, ATP13A4, MYOCOS, LRRC4C, TNFSF4, CREG2, SLC49A3, SPINK13, OR14A16, PRB1, XPNPEP2, ICAM4, TMPRSS4, MYO16, FAM81B,
CDH22, LRRC55, GH2, ADAMTS18, KCNH3, MCOLN3, SBNO2, CCNA1, DHX29, SNTN, TMEM151A, C1orf202, FAM209B, RASGRP3, GAP43, HTRA3, FRMD1, SUSD1, OCA2, LRIG2, IL6, INHBC, CALR3, HCK, A4GALT,
C2CD2L, NFILZ, SLC51B, LHX1, SPINK4, SLC46A1, GALR3, STRIT1, CCDC83, KLF9, MRLN, PTBP2, F13B, TMIGD2, FABP12, TSPAN8, SLC25A45, ANKRD54, SETD7, ANGPTL7, ANKRD40, PLGLB1, RIBC1, CYP3A5, FNDC8,
TSKS, SPMIP9, SLC25A31, POF1B, PDE11A, CHST10, ZSCAN22, ZNF552, LONRF1, CDH6, TMEM179, ATF7IP2, SLC17A6, TREML2, PGM5, ALX1, CHRFAM7A, EMILIN3, CERS2, RTN4RL1, CBX8, GABRA4, SLC25A3, PLCL1, DNAH8,
DCAF4L1, EIF3K, CCDC184, GLYATL3, TBX15, SLC2A2, RAB36, F11, CCR8, LDB3, SERTM2, RASL11A, CMTM5, CTNNBIP1, IGSF10, EBI3, EGFL6, SLC12A6, AAK1, ASGR2, FCN3, SLC6A3, FGD4, CHP2, NPPA,
CXorf58, TMED6, SPON2, ART1, ABI1, PCDHGA7, MYT1L, ANKRD33, CARMIL1, GLS, PALD1, DUOX2, KIZ, TAF1L, TMEM130, SPIRE2, SLC6A12, SPMIP3, CLUL1, GPR179, ALDH3B1, CRIP1, STH, SHC4, SCPPPQ1,
LRP1, SCNN1G, CCR4, SLC22A25, MUCL3, DNTTIP2, PLB1, RGSL1, ADAM18, CLDN34, GSC2, ACP7, BMP5, TMSB15B, DAO, KCNAB2, BTBD19, PCDH8, RUMY3, MAP3K7CL
